Dorzolamide
Homo sapiens, Enrichr library Proteomics Drug Atlas 2023

Set type: proteins whose abundance changes after treatment with a compound
Resource: https://www.nature.com/articles/s41587-022-01539-0

Up-regulated or higher (144):
- ABRACL (ABRA C-terminal like)
- ACTR3B (actin related protein 3B)
- AEBP2 (AE binding protein 2)
- ALDH1A1 (aldehyde dehydrogenase 1 family member A1)
- ANKRD24 (ankyrin repeat domain 24)
- ANP32A (acidic nuclear phosphoprotein 32 family member A)
- ANP32E (acidic nuclear phosphoprotein 32 family member E)
- APOBEC3B (apolipoprotein B mRNA editing enzyme catalytic subunit 3B)
- ARL16 (ARF like GTPase 16)
- ARL6IP1 (ARL6 interacting reticulophagy regulator 1)
- ARL6IP6 (ARF like GTPase 6 interacting protein 6)
- ARNT2 (aryl hydrocarbon receptor nuclear translocator 2)
- ASAP3 (ArfGAP with SH3 domain, ankyrin repeat and PH domain 3)
- ATOX1 (antioxidant 1 copper chaperone)
- ATP6V1E2 (ATPase H+ transporting V1 subunit E2)
- ATP8B1 (ATPase phospholipid transporting 8B1)
- B2M (beta-2-microglobulin)
- BRI3BP (BRI3 binding protein)
- CBFA2T2 (CBFA2/RUNX1 partner transcriptional co-repressor 2)
- CCAR2 (cell cycle and apoptosis regulator 2)
- CCDC57 (coiled-coil domain containing 57)
- CCDC85B (coiled-coil domain containing 85B)
- CEP112 (centrosomal protein 112)
- CEP70 (centrosomal protein 70)
- CHAC1 (ChaC glutathione specific gamma-glutamylcyclotransferase 1)
- CLTA (clathrin light chain A)
- COL7A1 (collagen type VII alpha 1 chain)
- COMMD5 (COMM domain containing 5)
- CPTP (ceramide-1-phosphate transfer protein)
- DIABLO (diablo IAP-binding mitochondrial protein)
- DLG1 (discs large MAGUK scaffold protein 1)
- DMAC2L (distal membrane arm assembly component 2 like)
- DUSP7 (dual specificity phosphatase 7)
- DYNLL2 (dynein light chain LC8-type 2)
- E2F2 (E2F transcription factor 2)
- EEPD1 (endonuclease/exonuclease/phosphatase family domain containing 1)
- EIF2AK1 (eukaryotic translation initiation factor 2 alpha kinase 1)
- ELOF1 (elongation factor 1)
- ENO1 (enolase 1)
- ENOX2 (ecto-NOX disulfide-thiol exchanger 2)
- FANCM (FA complementation group M)
- FBF1 (Fas binding factor 1)
- FBXW4 (F-box and WD repeat domain containing 4)
- FDXACB1 (ferredoxin-fold anticodon binding domain containing 1)
- FEM1C (fem-1 homolog C)
- FJX1 (four-jointed box kinase 1)
- GALNT13 (polypeptide N-acetylgalactosaminyltransferase 13)
- GNB5 (G protein subunit beta 5)
- GPRC5B (G protein-coupled receptor class C group 5 member B)
- GSE1 (Gse1 coiled-coil protein)
- GTF2A1 (general transcription factor IIA subunit 1)
- GTF2A2 (general transcription factor IIA subunit 2)
- HPCAL4 (hippocalcin like 4)
- HYLS1 (HYLS1 centriolar and ciliogenesis associated)
- ICOSLG (inducible T cell costimulator ligand)
- IKZF5 (IKAROS family zinc finger 5)
- KIFC3 (kinesin family member C3)
- KMT2B (lysine methyltransferase 2B)
- KMT2C (lysine methyltransferase 2C)
- MAP3K20 (mitogen-activated protein kinase kinase kinase 20)
- MEGF6 (multiple EGF like domains 6)
- MIEF1 (mitochondrial elongation factor 1)
- MKS1 (MKS transition zone complex subunit 1)
- MOCOS (molybdenum cofactor sulfurase)
- MROH6 (maestro heat like repeat family member 6)
- MYC (MYC proto-oncogene, bHLH transcription factor)
- N4BP2L2 (NEDD4 binding protein 2 like 2)
- NAGS (N-acetylglutamate synthase)
- NEB (nebulin)
- NEK2 (NIMA related kinase 2)
- NF1 (neurofibromin 1)
- NOP10 (NOP10 ribonucleoprotein)
- NPHP3 (nephrocystin 3)
- OTUD7A (OTU deubiquitinase 7A)
- PIM1 (Pim-1 proto-oncogene, serine/threonine kinase)
- PLEKHH2 (pleckstrin homology, MyTH4 and FERM domain containing H2)
- POLE3 (DNA polymerase epsilon 3, accessory subunit)
- PPFIBP1 (PPFIB scaffold protein 1)
- PPP1R11 (protein phosphatase 1 regulatory inhibitor subunit 11)
- PPP1R12C (protein phosphatase 1 regulatory subunit 12C)
- PPP1R2B (PPP1R2 family member B)
- PRDX1 (peroxiredoxin 1)
- PRKCB (protein kinase C beta)
- RAB36 (RAB36, member RAS oncogene family)
- RAET1G (retinoic acid early transcript 1G)
- RAP1B (RAP1B, member of RAS oncogene family)
- RASSF3 (Ras association domain family member 3)
- RASSF7 (Ras association domain family member 7)
- RBM42 (RNA binding motif protein 42)
- REX1BD (required for excision 1-B domain containing)
- RGPD8 (RANBP2 like and GRIP domain containing 8)
- RNF111 (ring finger protein 111)
- RNF5 (ring finger protein 5)
- ROBO3 (roundabout guidance receptor 3)
- RPGR (retinitis pigmentosa GTPase regulator)
- RTN2 (reticulon 2)
- S100PBP (S100P binding protein)
- SDF2L1 (stromal cell derived factor 2 like 1)
- SERF2 (small EDRK-rich factor 2)
- SIAH2 (siah E3 ubiquitin protein ligase 2)
- SLC12A4 (solute carrier family 12 member 4)
- SLC9D1 (solute carrier family 9 member D1)
- SOX7 (SRY-box transcription factor 7)
- SPAG17 (sperm associated antigen 17)
- SPATA2 (spermatogenesis associated 2)
- SPHK2 (sphingosine kinase 2)
- SRD5A3 (steroid 5 alpha-reductase 3)
- SUMO2 (small ubiquitin like modifier 2)
- TBC1D32 (TBC1 domain family member 32)
- TCEANC2 (transcription elongation factor A N-terminal and central domain containing 2)
- THAP9 (THAP domain containing 9)
- TMED3 (transmembrane p24 trafficking protein 3)
- TMEM102 (transmembrane protein 102)
- TMEM106C (transmembrane protein 106C)
- TMEM222 (transmembrane protein 222)
- TMEM39A (transmembrane protein 39A)
- TMEM67 (transmembrane protein 67)
- TNFRSF10D (TNF receptor superfamily member 10d)
- TNFRSF21 (TNF receptor superfamily member 21)
- TOMM40L (translocase of outer mitochondrial membrane 40 like)
- TPM2 (tropomyosin 2)
- TPM4 (tropomyosin 4)
- TRERF1 (transcriptional regulating factor 1)
- TRIM9 (tripartite motif containing 9)
- TSPAN31 (tetraspanin 31)
- TTC13 (tetratricopeptide repeat domain 13)
- TTC19 (tetratricopeptide repeat domain 19)
- TTC21B (tetratricopeptide repeat domain 21B)
- TTC31 (tetratricopeptide repeat domain 31)
- VCF1 (VCP nuclear cofactor family member 1)
- VCPKMT (valosin containing protein lysine methyltransferase)
- WTIP (WT1 interacting protein)
- WWC2 (WW and C2 domain containing 2)
- ZC3HAV1 (zinc finger CCCH-type containing, antiviral 1)
- ZEB1 (zinc finger E-box binding homeobox 1)
- ZG16B (zymogen granule protein 16B)
- ZKSCAN3 (zinc finger with KRAB and SCAN domains 3)
- ZNF107 (zinc finger protein 107)
- ZNF428 (zinc finger protein 428)
- ZNF675 (zinc finger protein 675)
- ZNF691 (zinc finger protein 691)
- ZNF692 (zinc finger protein 692)
- ZNF805 (zinc finger protein 805)
- ZNF814 (zinc finger protein 814)

Down-regulated or lower (145):
- AASDH (aminoadipate-semialdehyde dehydrogenase)
- ABCA13 (ATP binding cassette subfamily A member 13)
- ABCC9 (ATP binding cassette subfamily C member 9)
- ABHD3 (abhydrolase domain containing 3, phospholipase)
- ACSL6 (acyl-CoA synthetase long chain family member 6)
- ADGRV1 (adhesion G protein-coupled receptor V1)
- AKTIP (AKT interacting protein)
- ANKRD36 (ankyrin repeat domain 36)
- ANKRD39 (ankyrin repeat domain 39)
- ARHGEF39 (Rho guanine nucleotide exchange factor 39)
- AZGP1 (alpha-2-glycoprotein 1, zinc-binding)
- B4GALT5 (beta-1,4-galactosyltransferase 5)
- B4GALT7 (beta-1,4-galactosyltransferase 7)
- BAIAP2 (BAR/IMD domain containing adaptor protein 2)
- BCO2 (beta-carotene oxygenase 2)
- BHLHE40 (basic helix-loop-helix family member e40)
- BMPR2 (bone morphogenetic protein receptor type 2)
- BORCS6 (BLOC-1 related complex subunit 6)
- BRWD3 (bromodomain and WD repeat domain containing 3)
- CACNA1E (calcium voltage-gated channel subunit alpha1 E)
- CACNB3 (calcium voltage-gated channel auxiliary subunit beta 3)
- CBX7 (chromobox 7)
- CCDC73 (coiled-coil domain containing 73)
- CCHCR1 (coiled-coil alpha-helical rod protein 1)
- CD63 (CD63 molecule)
- CD81 (CD81 molecule)
- CDK14 (cyclin dependent kinase 14)
- CDPF1 (cysteine rich DPF motif domain containing 1)
- CLIC6 (CLIC family member 6)
- CLIP4 (CAP-Gly domain containing linker protein family member 4)
- CLSTN3 (calsyntenin 3)
- CLU (clusterin)
- CTSA (cathepsin A)
- DIP2C (DIP2 acetate--CoA ligase C (putative))
- DNAH1 (dynein axonemal heavy chain 1)
- DNM1 (dynamin 1)
- DPYSL2 (dihydropyrimidinase like 2)
- DTD2 (D-aminoacyl-tRNA deacylase 2)
- ELF4 (E74 like ETS transcription factor 4)
- EMC10 (ER membrane protein complex subunit 10)
- ERCC8 (ERCC excision repair 8, CSA ubiquitin ligase complex subunit)
- FAAP24 (FA core complex associated protein 24)
- FANCL (FA complementation group L)
- FDFT1 (farnesyl-diphosphate farnesyltransferase 1)
- FGFBP1 (fibroblast growth factor binding protein 1)
- FIZ1 (FLT3 interacting zinc finger 1)
- FLNB (filamin B)
- FN1 (fibronectin 1)
- FRS2 (fibroblast growth factor receptor substrate 2)
- GLI2 (GLI family zinc finger 2)
- GLMP (glycosylated lysosomal membrane protein)
- GLRX (glutaredoxin)
- GPATCH3 (G-patch domain containing 3)
- GSTA1 (glutathione S-transferase alpha 1)
- H1-5 (H1.5 linker histone, cluster member)
- HMGN4 (high mobility group nucleosomal binding domain 4)
- HSD17B8 (hydroxysteroid 17-beta dehydrogenase 8)
- IFIT3 (interferon induced protein with tetratricopeptide repeats 3)
- ITGA7 (integrin subunit alpha 7)
- JAG1 (jagged canonical Notch ligand 1)
- JOSD1 (Josephin domain containing 1)
- KALRN (kalirin RhoGEF kinase)
- KCTD21 (potassium channel tetramerization domain containing 21)
- KCTD6 (potassium channel tetramerization domain containing 6)
- KLHL23 (kelch like family member 23)
- KLK6 (kallikrein related peptidase 6)
- LMX1B (LIM homeobox transcription factor 1 beta)
- LRP10 (LDL receptor related protein 10)
- LRRC8B (leucine rich repeat containing 8 VRAC subunit B)
- LYRM7 (LYR motif containing 7)
- MAGEA2 (MAGE family member A2)
- MAST3 (microtubule associated serine/threonine kinase 3)
- MED28 (mediator complex subunit 28)
- MGLL (monoglyceride lipase)
- MSANTD2 (Myb/SANT DNA binding domain containing 2)
- MYH15 (myosin heavy chain 15)
- NAA38 (N-alpha-acetyltransferase 38, NatC auxiliary subunit)
- NFE2L3 (NFE2 like bZIP transcription factor 3)
- NR4A2 (nuclear receptor subfamily 4 group A member 2)
- PAH (phenylalanine hydroxylase)
- PECR (peroxisomal trans-2-enoyl-CoA reductase)
- PFKFB4 (6-phosphofructo-2-kinase/fructose-2,6-biphosphatase 4)
- PHF1 (PHD finger protein 1)
- PIGH (phosphatidylinositol glycan anchor biosynthesis class H)
- PIGX (phosphatidylinositol glycan anchor biosynthesis class X)
- PITX2 (paired like homeodomain 2)
- PLXND1 (plexin D1)
- PNKD (PNKD metallo-beta-lactamase domain containing)
- PPP1R16A (protein phosphatase 1 regulatory subunit 16A)
- PPP3CC (protein phosphatase 3 catalytic subunit gamma)
- PRR5 (proline rich 5)
- PTTG1IP (PTTG1 interacting protein)
- PUM2 (pumilio RNA binding family member 2)
- RABAC1 (Rab acceptor 1)
- RCOR2 (REST corepressor 2)
- REXO5 (RNA exonuclease 5)
- RFFL (ring finger and FYVE like domain containing E3 ubiquitin protein ligase)
- RNF169 (ring finger protein 169)
- RPL26 (ribosomal protein L26)
- SCAPER (S-phase cyclin A associated protein in the ER)
- SEC61A1 (SEC61 translocon subunit alpha 1)
- SEMA3A (semaphorin 3A)
- SERINC5 (serine incorporator 5)
- SGMS2 (sphingomyelin synthase 2)
- SH2B3 (SH2B adaptor protein 3)
- SH2D3A (SH2 domain containing 3A)
- SLC16A6 (solute carrier family 16 member 6)
- SLC25A46 (solute carrier family 25 member 46)
- SLC30A1 (solute carrier family 30 member 1)
- SLC35A1 (solute carrier family 35 member A1)
- SLC6A8 (solute carrier family 6 member 8)
- SMIM19 (small integral membrane protein 19)
- SMO (smoothened, frizzled class receptor)
- SNX33 (sorting nexin 33)
- SS18 (SS18 subunit of BAF chromatin remodeling complex)
- STARD4 (StAR related lipid transfer domain containing 4)
- SUCO (SUN domain containing ossification factor)
- SULF2 (sulfatase 2)
- TCHP (trichoplein keratin filament binding)
- TESK1 (testis associated actin remodelling kinase 1)
- TIMM17B (translocase of inner mitochondrial membrane 17B)
- TLR3 (toll like receptor 3)
- TMC4 (transmembrane channel like 4)
- TMEM87B (transmembrane protein 87B)
- TNKS2 (tankyrase 2)
- TRIM35 (tripartite motif containing 35)
- TRIM46 (tripartite motif containing 46)
- TRIM68 (tripartite motif containing 68)
- TYRO3 (TYRO3 protein tyrosine kinase)
- UBE2E2 (ubiquitin conjugating enzyme E2 E2)
- UBL3 (ubiquitin like 3)
- ULK1 (unc-51 like autophagy activating kinase 1)
- UQCR10 (ubiquinol-cytochrome c reductase, complex III subunit X)
- USP53 (ubiquitin specific peptidase 53)
- VAPA (VAMP associated protein A)
- ZC4H2 (zinc finger C4H2-type containing)
- ZDHHC18 (zDHHC palmitoyltransferase 18)
- ZNF101 (zinc finger protein 101)
- ZNF124 (zinc finger protein 124)
- ZNF624 (zinc finger protein 624)
- ZNF669 (zinc finger protein 669)
- ZNF714 (zinc finger protein 714)
- ZNF775 (zinc finger protein 775)
- ZXDB (zinc finger X-linked duplicated B)
- ZXDC (ZXD family zinc finger C)
